Organism: Homo sapiens
Source: Enrichr library LINCS L1000 Chem Pert
Set type: genes differentially expressed after treatment with a drug or compound
Resource: https://clue.io/

Up-regulated or higher (28):
- CCL18 (C-C motif chemokine ligand 18)
- ARID1A (AT-rich interaction domain 1A)
- ADH5 (alcohol dehydrogenase 5 (class III), chi polypeptide)
- ITGA6 (integrin subunit alpha 6)
- NOLC1 (nucleolar and coiled-body phosphoprotein 1)
- THAP11 (THAP domain containing 11)
- CLN8 (CLN8 transmembrane ER and ERGIC protein)
- ARFIP1 (ARF interacting protein 1)
- RNF34 (ring finger protein 34)
- APMAP (adipocyte plasma membrane associated protein)
- ITGA5 (integrin subunit alpha 5)
- CSNK1A1 (casein kinase 1 alpha 1)
- SMNDC1 (survival motor neuron domain containing 1)
- PTK2B (protein tyrosine kinase 2 beta)
- HTR5A (5-hydroxytryptamine receptor 5A)
- GGCX (gamma-glutamyl carboxylase)
- ALDH7A1 (aldehyde dehydrogenase 7 family member A1)
- RMC1 (regulator of MON1-CCZ1)
- BBS4 (Bardet-Biedl syndrome 4)
- IFNA2 (interferon alpha 2)
- ENDOU (endonuclease, poly(U) specific)
- HSD17B11 (hydroxysteroid 17-beta dehydrogenase 11)
- C2CD5 (C2 calcium dependent domain containing 5)
- DIMT1 (DIM1 rRNA methyltransferase and ribosome maturation factor)
- INVS (inversin)
- CSN1S1 (casein alpha s1)
- ATP2A3 (ATPase sarcoplasmic/endoplasmic reticulum Ca2+ transporting 3)
- ATXN2L (ataxin 2 like)

Down-regulated or lower (30):
ABHD6, AGPAT1, AOAH, AP1S1, ARID1A, ATG12, COPS7B, COX7C, CPA2, CTSD, CUL4B, DAXX, DDR1, EFCAB11, ETF1, GATA2, GJD2, HOXD10, KLHL21, LPGAT1, MMP1, MTCL1, NOS3, NR4A2, OAZ2,
PPWD1, PRAMEF11, PTMA, RTRAF, USP22

Gene list: CPC014 A375 6H-BRD-K88551539-10.0
